Organism: Mus musculus
Source: Enrichr library TF Perturbations Followed by Expression
Set type: genes differentially expressed after knockdown, knockout, mutation or overexpression of the named gene
Resource: http://www.ncbi.nlm.nih.gov/geo/

Up-regulated or higher (416):
Aamdc Acadl Acot7 Acsbg1 Adap1 Ahr Alcam Ammecr1 Anp32e Antxr2 Anxa4 Arhgap11a Arhgap31 Arhgef6 Arl5a Arpp19 Dok1 Asah1 Asb12 Asb2 Asf1b Asns Atf6 Atp2b4 Atp6v0d2
Atxn1 Axl B4galnt4 Batf Baz1a Bcap29 Bcap31 Bmp15 Bmp2k Bmpr1a Bub1 Bub1b Calcrl Camk2g Capg Capn2 Casp1 Casp3 Casp7 Ccl3 Ccna2 Ccnb2 Ccne2 Ccnf Ccr2
Ccr3 Ccr5 Ccr8 Cd44 Cd48 Cd63 Cd74 Cdca2 Cdk1 Cdk5 Cdk6 Cdkn2c Cebpb Cenpc1 Cenpe Cenpi Cep112 Cep192 Cers4 Cetn2 Chic1 Chordc1 Chsy1 Cibar1 Cish
Cks2 Clcn3 Clcn5 Cldn25 Ccr4 Cpm Cpox Cpt1a Crip1 Csf1 Cst3 Cst7 Ctsb Ctsh Ctsz Cxcl3 Cxcr3 Cxcr6 Cyba Cyfip1 Cyp20a1 Cyp51 Cysltr2 Dapp1 Depdc1a
Derl2 Dgat1 Dhfr Dhrs7 Dlgap5 Dnajb13 Dnajc1 Dstn Dtl Dusp4 Dusp5 Ebi3 Ebp Ect2 Egln3 Ehd4 Ei24 Eif2ak2 Eloa Emp3 Entpd1 Epcam Erbb3 Ermn Ermp1
Esyt1 Etaa1 Etv6 Exoc3 F2r Fam110a Fem1c Fgf16 Fgl2 Fignl1 Fkbp5 Flnb Frmd5 Fuca2 Gadd45b Galnt1 Gas2l3 Gata3 Gbp2 Gbp3 Gbp5 Gbp7 Rgs16 Gem GGTA1P
Gimap7 Glod5 Glrx Gm2a GMCL2 Gmds Gna15 Golm1 Got1 Gpr15 Gpr65 Gtpbp8 Gsr GVINP1 Gzmb H1f0 H1f5 H2ac15 H2ac4 H2az1 H2bc13 H2bc14 H2bc3 H2bc7 H3c10
H3c11 H3c2 H3c3 H3c6 H3c8 H4c11 H4c2 H4c3 H4c4 H4c6 H4c9 Hacd3 Hadh Havcr2 Hells Hint1 Hip1 Hipk2 Hmgn5 Hmmr Cpd Hprt1 Hspa13 Icos Id2
Idi1 Idi2 Ier3 Il10 Il18rap Il1r2 Il1rl1 Il2ra Il7r Impa2 Incenp Ints4 Irf1 Irf8 Irgm1 Itgae Itgb7 Itm2c Jkamp Kctd9 Kdm5c Kdm6a Kif11 Kif15 Kif23
Kif2c Klrg1 Kpna2 Lamc1 Lamp2 Lgals1 Lgals3 Lgals3bp Lgmn Lig1 Lilrb4a Lmbrd2 Lmnb1 Lpar6 Lpcat3 Lrba Lrrfip2 Lxn Ly96 Lyn Mad2l1 Maf Mageb4 Maged1 Map2k3
Mapkapk2 Mapkapk3 Mapre2 Mastl Mbtps2 Mcm3 Mcub Mdh1 Med30 Mir24-1 Mir27b Mis18bp1 Mki67 Mlkl Mrpl18 Mtmr9 Nmi Myo1f Myo1g Myo5a N4bp1 Nab1 Nabp1 Ncapg Ncapg2
Ncaph Ncf4 Nckap1 Ncmap Ndufa1 Neb Nfil3 Niban1 Npc1 Nqo1 Nrp1 Nsdhl Nsmaf Nudcd2 Nuf2 Osbpl3 Padi2 Pals2 Pcyt1a Pdia4 Pdk3 Penk Pglyrp1 Phc3 Plac8
Plin2 Plk1 Plk3 Pnp Poglut2 Pola1 Polr2k Pon3 Pparg Ppil1 Praf2 Prdm1 Prdx1 Prdx4 Prim1 Prim2 Prnp Pros1 Prr13 Psat1 Psen2 Psmb2 Psme2 Ptger4 Ptpn13
Rab11a Rab19 Rab27a Racgap1 Rbbp8 Rcbtb2 Rfc4 Rgs1 Rilpl2 Ripk3 Rln3 Rnasel Rnpep Rora Rpa3 Rrm1 Rrm2 Ryk S100a10 S100a11 S100a4 S100a6 Samsn1 Sc5d Scpep1
Sdhb Sdhd Sec11c Septin2 Serpinb9 Sgo1 Sh3bgrl Shcbp1 Slc15a3 Slc16a6 Slc25a19 Slc31a1 Slc39a4 Slc43a3 Slc66a3 Smc2 Snx9 Socs2 Ssr4 Ssxb13 St8sia4 Stap1 Stat1 Stil Stx11
Syt11 Taf9b Tagln2 Tank Tbc1d8b Tceal9 Tent5a Tex30 Tfam Tigit Timcc Tipin Tmbim1 Tmem126a Tmem128 Tmem154 Tmem33 Tmx1 Tnfrsf1b Tnfsf10 Top2a Tpx2 Trappc2 Trip13 Tspan31
Ttc39c Tubb6 Uba6 Ubash3b Ube2a Ugp2 Utf1 Vamp7 Vim Vps54 Xpnpep2 Rad51 Ykt6 Zcchc18 Zdhhc2 Zdhhc23

Down-regulated or lower (82):
- Pde7a (phosphodiesterase 7A)
- Uty (ubiquitously transcribed tetratricopeptide repeat containing, Y-linked)
- Cyria (CYFIP related Rac1 interactor A)
- Dusp10 (dual specificity phosphatase 10)
- Tubb2b (tubulin, beta 2B class IIB)
- Lmo4 (LIM domain only 4)
- Sidt1 (SID1 transmembrane family, member 1)
- Lef1 (lymphoid enhancer binding factor 1)
- Pik3ip1 (phosphoinositide-3-kinase interacting protein 1)
- Ipcef1 (interaction protein for cytohesin exchange factors 1)
- Patj (PATJ, crumbs cell polarity complex component)
- Krtap17-1 (keratin associated protein 17-1)
- Ttc3 (tetratricopeptide repeat domain 3)
- Ephx1 (epoxide hydrolase 1, microsomal)
- Hmga1 (high mobility group AT-hook 1)
- Kcne4 (potassium voltage-gated channel, Isk-related subfamily, gene 4)
- Rgs2 (regulator of G-protein signaling 2)
- St8sia6 (ST8 alpha-N-acetyl-neuraminide alpha-2,8-sialyltransferase 6)
- Gramd1b (GRAM domain containing 1B)
- Sell (selectin, lymphocyte)
- Hdac7 (histone deacetylase 7)
- Nsg2 (neuron specific gene family member 2)
- St6gal1 (beta galactoside alpha 2,6 sialyltransferase 1)
- Sry (sex determining region of Chr Y)
- Itk (IL2 inducible T cell kinase)
- St8sia1 (ST8 alpha-N-acetyl-neuraminide alpha-2,8-sialyltransferase 1)
- RNA28S5
- Satb1 (special AT-rich sequence binding protein 1)
- Gramd1a (GRAM domain containing 1A)
- Ttc28 (tetratricopeptide repeat domain 28)
- Pip4k2a (phosphatidylinositol-5-phosphate 4-kinase, type II, alpha)
- Dgka (diacylglycerol kinase, alpha)
- Eno3 (enolase 3, beta muscle)
- Inpp5f (inositol polyphosphate-5-phosphatase F)
- Sh3bp2 (SH3-domain binding protein 2)
- Ift80 (intraflagellar transport 80)
- Sp140 (Sp140 nuclear body protein)
- Rab3ip (RAB3A interacting protein)
- Malat1 (metastasis associated lung adenocarcinoma transcript 1 (non-coding RNA))
- Aff3 (AF4/FMR2 family, member 3)
- Ssbp2 (single-stranded DNA binding protein 2)
- Rassf2 (Ras association (RalGDS/AF-6) domain family member 2)
- Itm2a (integral membrane protein 2A)
- Igf1r (insulin-like growth factor I receptor)
- Foxp1 (forkhead box P1)
- Mir339 (microRNA 339)
- Arhgap20 (Rho GTPase activating protein 20)
- Ikzf1 (IKAROS family zinc finger 1)
- Gpr83 (G protein-coupled receptor 83)
- Adamts6 (ADAM metallopeptidase with thrombospondin type 1 motif 6)
- Tbc1d4 (TBC1 domain family, member 4)
- Rnf167 (ring finger protein 167)
- Hdac9 (histone deacetylase 9)
- Ntn4 (netrin 4)
- Id3 (inhibitor of DNA binding 3)
- Parp8 (poly (ADP-ribose) polymerase family, member 8)
- Matn2 (matrilin 2)
- Kdm5d (lysine demethylase 5D)
- Evl (Ena-vasodilator stimulated phosphoprotein)
- Arhgef3 (Rho guanine nucleotide exchange factor 3)
- Ddx3y (DEAD box helicase 3, Y-linked)
- Nxpe3 (neurexophilin and PC-esterase domain family, member 3)
- Bach2 (BTB and CNC homology, basic leucine zipper transcription factor 2)
- Spry1 (sprouty RTK signaling antagonist 1)
- Lrig1 (leucine-rich repeats and immunoglobulin-like domains 1)
- Qser1 (glutamine and serine rich 1)
- Smc6 (structural maintenance of chromosomes 6)
- Cd9 (CD9 antigen)
- Il6st (interleukin 6 signal transducer)
- Ccr7 (C-C motif chemokine receptor 7)
- Slc28a2 (solute carrier family 28 (sodium-coupled nucleoside transporter), member 2)
- Gucy1a1 (guanylate cyclase 1, soluble, alpha 1)
- Frmd6 (FERM domain containing 6)
- Ugcg (UDP-glucose ceramide glucosyltransferase)
- Tubb2a (tubulin, beta 2A class IIA)
- Atp1b1 (ATPase, Na+/K+ transporting, beta 1 polypeptide)
- Slc35d1 (solute carrier family 35 (UDP-glucuronic acid/UDP-N-acetylgalactosamine dual transporter), member D1)
- Tcf7 (transcription factor 7, T cell specific)
- Slc29a1 (solute carrier family 29 (nucleoside transporters), member 1)
- Irf4 (interferon regulatory factor 4)
- Ndrg3 (N-myc downstream regulated gene 3)
- Krtap5-2 (keratin associated protein 5-2)

Set: BCL6 KO MOUSE GSE40493 CREEDSID GENE 2772
Study: GSE40493
